Set: Meloxicam-33 mg/kg in Corn Oil-Rat-Liver-1d
Species: Rattus norvegicus
Database: Enrichr library DrugMatrix
Set type: genes differentially expressed in rat or human cells and tissues after a compound
Resource: https://ntp.niehs.nih.gov/drugmatrix/

Up-regulated or higher (301):
Abca8a, Cd63, Rdh11, Txndc12, Spcs3, Eif2s2, Puf60, Rps19, Sec11c, Stt3b, Lcn2, Hao2, Nupr1, Slc38a2, Fetub, Mtarc2, Rpl32, Nedd8, Inmt, Creld2, Col18a1, Chac1, Prkd3, Degs1, Idi1,
Nrbp2, Psmd2, Stat3, Cpt1a, Fam98a, Kat2b, Sc5d, Dnajc3, Serpina10, Psmb10, Cars1, Bzw1, Nqo1, Fdft1, Ifrd1, Icam1, Pdia4, C4bpa, Lrp11, Baat, Gadd45a, Ccl6, Rab17, C1qb, Stx5,
Pfdn1, Pla1a, Plpp5, RGD1565157, Cxcl1, Dnaja2, Tmem205, Myh9, Nubp1, Net1, Med21, Babam2, Zfp36l1, Rhoc, Herpud1, S100a9, Acbd6, Dpagt1, Atp6v0b, Gdi2, Tars1, Retsat, Ssr3, C9, Mat1a,
Gsap, Mbl1, Tmem183a, Bet1, Hbs1l, Plac8, Serpina3n, Serp1, Cpb2, Fabp7, Pnrc1, Ube2z, Sec23b, Ndufb8, Cebpd, Rarres2, Serping1, Rps3a, Tarbp2, Pdia3, Isyna1, LOC498277, Amacr, Urah, Cp,
SULT1C1, Nr0b2, Unc50, Acta2, Lbp, C3, Gtf2b, Eef1b2, Usp3, Hspa5, Cd302, Sub1, Sertad1, Exosc4, Cyp2c22, Tprg1l, Dlc1, Apoa1, Mrps7, Cbfb, Zfp36, Hsd17b6, Fgb, Gars1, Stap2,
Sar1b, Zfand6, Atg101, P2ry2, HSD3B, Itih3, Oaf, Ubl3, Anapc11, Enc1, Lrp1, Tmed7, Alad, C5h1orf210, P4hb, Tmed2, Gc, Slc16a1, Tyrobp, Nherf1, C4bpb, Selenof, LOC685548, Rpl18, Tm4sf4,
Apoe, Swi5, A2m, Hspa8, Smim14, Junb, Slc40a1, Slc22a7, Dcn, Skap2, Erp29, F10, Txnip, Rpl12, Lmbrd1, Tmem176a, Sod2, Klkb1, Fbp1, C1qa, Psma6, Serpina11, Msmo1, Dram2, Atp1b1,
Atp6v1f, Mal2, Tnfaip1, Cdh1, Rpl23, Psme1, Adprs, Gnpnat1, Orm1, F5, Itm2c, Smpd1, Kdelr1, Tmem256, S100a4, Glyatl2, Manf, Cdc42, C1s, Pacc1, Lyz2, Nme2, Vmp1, Sft2d1, Ier2,
Cfi, Tgoln2, Rnd2, Itpa, Rps10, Rps17, Fgfr2, Yipf5, Yrdc, Eci3, Eif5, Ran, Gadd45gip1, Jtb, Zfyve21, Rpp14, Akr1d1, Rps20, Tbca, Amigo3, Emc3, Ppp1cb, Btg2, Echdc1, Pck1,
Sdf2l1, Fmo5, Tmem97, Cope, Tmed9, Farsb, Jak3, Pnpt1, Vtn, Psmd3, Rcl1, Psmd6, Cpne8, Kdelr2, Tram1, Apcs, Psmb7, Carhsp1, Mdfic, Tmt1a, Tjp1, Fkbp11, Dusp11, Rnf139, Ppp1ca,
Sec22b, Nipsnap1, Mrpl17, Grpel1, Hp, Trir, Atp6v1c1, Acadvl, Fam111a, Tat, Immt, Gda, Cstb, Pcolce, Tmem150a, Ssr2, Hspa13, Rab38, Adamts1, Rbis, Shb, C2, Dnajb9, Tnfrsf1a, Ets2,
Pfdn5, Slc19a2, Hnrnpk, C18h18orf32, Asgr1, Lurap1l, Tm9sf2, Comt, Lrrc42, Scp2, Itih4, Arl1, Uso1, Sec11a, Kansl1l, Sult1e1, Tmem50a, Cyb5b, Bsg, C1qc, Ugdh, Erlin1, Hadhb, Wbp1l, Trappc6a,
Cdv3l1

Down-regulated or lower (299):
Aadac, Aadat, Abat, Abcb6, Abcc2, Abcc6, Acaa2, Acadm, Acads, Acat1, Acly, Acox1, Acsl1, Acss2, Acy1, Acyp1, Adh1c, Adi1, Adipor2, Adora3, Adtrp, Ahcy, Aifm1, Akr1a1, Akr1c14,
Akr7a3, Alb, Aldh3a2, Ang, Aox1, Apoa2, Apoc1, Arhgef19, Asic3, Atp5f1c, Atp5f1d, Atp5mc1, Atp5mc2, Atp5mc3, Atp5mf, Atp5po, Avpr1a, Azgp1, Banf1, Bckdhb, Bkgd, Bri3, C1qbp, Ca3, Ca5a,
Canx, Cbs, Cd14, Cd74, Cdip1, Cdo1, Cebpa, Cela1, Ces1c, CES5, Cib2, Cisd1, Cldn3, Clpx, Cmbl, Cmc1, Copb2, Cops6, Cops9, Cox5a, Cox7b, Cpn1, Creg1, Crem, Crot,
Csad, Cth, Ctsf, Cyb5a, Cycs, Cyp1a2, Cyp2c11, Cyp2c6, Cyp2e1, Cyp2f4, Cyp3a18, Cyp3a23-3a1, Cyp4f6, Cyp51, Dcxr, Ddc, Ddx6, Dgat2, Dhtkd1, Dio1, Uox, Dpp4, Dusp3, Dynlt3, Echs1,
Eef2, Ehhadh, Enpp2, Enpp3, Ephx1, Ephx2, Esd, Etfb, Ethe1, Fabp1, Fads1, Fads2, Fah, Fahd2a, Fasn, Fbxo9, Fbxw5, Fmo1, Fmo3, Ftcd, Fth1, Furin, G0s2, Gamt, Gbe1,
Gck, Gckr, Gclc, Gclm, Gjb1, Glod5, Glul, Gsta2, Gstm1, Gsta3, Gstt3, Haao, Hacl1, Hmga2, Hmgn1, Hprt1, Hrg, Hsd17b2, Hsd3b7, Hspe1, Iah1, Ibsp, Inhbe, Insig2, Isca2, Ivd,
Kcna2, Khk, Pnp, Kynu, Lactb2, Lage3, Lamp1, Ldha, Ldhal1, Lhpp, Lipc, Lman1, LOC302085, Lrp6, Macrod1, Map2k5, Mdh2, Me1, Mgmt, Mgst1, Micos10, Mif, Mpc1, Mpnd, Mrfap1,
Mrpl15, Mrpl41, Mrps16, Mrps35, Mrps5, Mtarc1, Mtch2, Mterf4, Napa, Ndufa3, Ndufa5, Ndufb10, Ndufb5, Ndufb7, Ndufv2, Nit2, Nlgn2, Nme3, Nptxr, Nr1h3, Nr1h4, Nrep, Osgin1, Otc, Pabir1,
Pah, Pccb, Pebp1, Pecr, Perp, Pfkfb1, Pgam1, Pgk1, Pgrmc1, Phb2, Pigr, Pkdcc, Pklr, Plbd2, Plpp3, Pmpca, Pmvk, Pon1, Pon2, Popdc2, Ppif, Ppp1r3c, Ppp4r3a, Prdx1, Prodh2,
Psma4, Psmg1, Ptgr1, Pts, Pxmp2, Pxmp4, Pyroxd2, Qprt, Rbm8a, Rdh16, Reep6, Rida, Rnase4, Rpl10, Rpl10a, Rpl39, Rps15, Rpsa, Rrp7a, Samm50, Sdc2, Sdhb, Sdhd, Sds, Selenbp1,
Selenop, Serpina3c, Serpina3m, Serpind1, Sert1, Shmt2, Slc10a1, Slc22a1, Slc22a18, Slc25a3, Slc25a30, Slc37a4, Slc7a9, Slco2b1, Smad5, Sod1, Sparc, Spp2, Srd5a1, Stac3, Stard10, Stmn1, Stmp1, Sult1a1, Sult2a1,
Sumo3, Tacr1, Tbce, Timm8a1, Tmem14c, Tpt1, Tsc22d1, Tsku, Tst, Tuba1b, Tubb4b, Txn1, Ugp2, Ugt2b15, Uqcrc2, Uqcrh, Use1, Vkorc1, Vps51, Wbp2, Wdr83os, Xylb, Ybx1
